Organism: Homo sapiens
Source: Enrichr library L1000 Kinase and GPCR Perturbations
Set type: genes differentially expressed after knockdown, knockout, mutation or overexpression of the named gene
Resource: https://clue.io/

Up-regulated or higher (300):
MRPS18C, TBC1D30, GIT2, GREB1L, GP5, GTF3C3, COQ8B, PKD2, MYT1, LRRC19, IQCH, SPRR3, CLCA3P, MOGAT2, CNNM1, HNRNPA3P1, TRIM27, IFNA21, UCP2, TMEM254, ZNF81, ZNF343, PPP1R17, FLJ21369, TDRD3,
ZNF76, IMPG1, MAMLD1, AKAP5, SUGP2, EID1, PAX1, BCAN, CCDC144A, KIR3DX1, AFAP1, PDE12, GPR65, COXFA4L2, RPL5, ADAMTS8, IFNA10, PSG11, MAGEB4, ZNF471, NRG2, TNFRSF4, HS3ST1, TBC1D29P, HCRTR1,
CHRNB3, RARS2, NMBR, RAD51, H4C6, RAVER2, SSX3, PKNOX2, AVPR1B, ZNF355P, FRMPD1, PUF60, MGC13053, LOC100505960, STAMBPL1, ACSL6, KRT35, MTRF1L, LOC100294145, LOC51145, ZNF394, TBX6, ADCY1, IL12B, MTNR1A,
INPP5E, LMNB2, CATR1, RRH, CIRSR, PPY, HFE, MYO7B, HOXA2, VPS8, CLDN11, UCP1, H3C6, UTRN, RPS17, NPAP1, IRF7, LOC729799, TEP1, ARHGEF15, GLP1R, MFSD11, IL2RA, FAABTP, KCNV2,
PGF, ST8SIA2, GAL, THAP9, CNR2, PNLIPRP1, KLF12, CDY1, DOP1A, SLC28A2, SAMD4A, TEX15, ZNF536, MSH4, OR12D3, NACA, CYLC1, STXBP3, GPR21, LINC00837, COPS8, PFKFB2, UBE2I, RPL7, GUCY2D,
NPY2R, TRMT44, FAM224A, GLRX, MTMR7, CFAP68, KLRC3, SERPINB7, DNAJC28, NEB, CARF, RPS14P3, FAM13C, MARK3, MEP1B, TBX5, CLN8, LOC100507284, PKD2L2, PTH, DELEC1, PCDHB17P, PDE6C, BTN2A3P, SENP7,
PHKA2, KCNJ16, RBMXL2, IL5RA, KCNS1, SERPINB3, IFNA16, VENTXP1, OPRM1, EDA, GLRA3, ADARB2, CMKLR2, ZNF674, ATG12, VN1R1, NOTCH3, VENTX, AGBL3, SPG7, PYGO1, TEX13B, CIITA, MAP1LC3C, ANKRD36BP2,
ZMYM5, FAM135A, ANXA2P3, INVS, SLC6A5, ZSCAN26, GLRA1, TXNRD1, ZFYVE16, HLA-DRB4, LTK, GPR135, GPR75, LHCGR, HERC4, CA14, TSPAN2, SLC4A10, PRKAG2, TRADD, ZC3H7B, TRIM10, ZC3H11A, LILRP2, NHEJ1,
PLA2G1B, TMA7, PCDH11Y, CARS2, LDHAL6B, CCZ1, DELE1, GP6, SUCLG1, USH2A, SLIT1, ACOX3, GPX1, MAGIX, PTPRJ, ESM1, MTMR8, RASGRP2, TAS2R8, RPS28, LOC57399, EIF3K, TAFAZZIN, LOC1720, CYSLTR1,
TAS2R9, FUT2, FAM20B, PTH1R, CCDC121, LINC00588, ACKR4, RFXAP, UBA6, PDE4C, FOXD3, C8orf44, NOS2, RPS14, C14orf93, PCBD1, ZNF223, MUC1, CRYBA1, GPR52, RAB9BP1, MROH9, TGFB2, ATP2C2, OR2J2,
ZNF507, GON4L, PCNA, PHLPP2, GNRHR, QTMAN, NIT1, SPICE1, MCF2, H3C11, KIF3A, EIF3M, SEMA6A, ASIP, NPHP1, RFX3, NVL, SCARB1, HSD3B1, LOC100131298, PODNL1, WNT2B, RAB3IL1, IL17A, AKIRIN2-AS1,
DCAF13, ZNF214, SPTBN5, SP140L, SUMO4, CHRNB4, GSC2, MUC3A, SCAI, DNAH2, IL21, PTTG2, OR2B2, N4BP2L2-IT2, OR2W1, RPS3A, SCAPER, MGC4859, WDR55, LEFTY2, ANP32A-IT1, ERCC4, SYCE1L, RPL13, FAM193B

Down-regulated or lower (300):
ABCG4, ABCG5, ACADS, ACBD4, ACP6, ADAM20, ADNP2, AKAP11, AKR1C3, ANAPC13, ARFGAP2, ARMC8, ARNT, ARRB1, ASAP3, ATAD3A, ATP10D, ATP1A3, ATP1B1, ATP8B4, BARX2, BCAS4, BCL2L10, BIK, BLVRA,
BORCS6, BORCS8, BPGM, BPNT2, BTK, C2orf72, C3orf52, C9, CACNA1S, CACNG1, CAND2, CASP6, CASQ1, CAVIN1, CAVIN3, CCR5, CD28, CD44, CDC37L1, CDCA8, CDK2AP1, CDK5R2, CDK7, CDR2L, CFAP74,
CHST12, CHST3, CLBA1, CLTA, CLTB, CRY2, CRYBB2P1, CRYGB, CRYGC, CSNK1G2, CSRP1, CTCF, CWF19L1, CXCR6, CYP20A1, CYP4F12, CYREN, DCAF11, DDX19A, DESI1, DHRS3, DHRS7B, DHX32, DIO3, DKKL1,
DNAJC16, DPEP3, ELP4, ENOSF1, EPHX3, EPS15, ERBB3, ERCC2, EVX1, F2RL2, FAM169A, FAM53B, FARSA, FBP2, FBXO21, FGF18, FKRP, FOXM1, FPR3, FRS3, FUT5, FUT7, FXN, GADD45GIP1, GALNT2,
GAP43, GDF11, GDF15, GFOD3P, GFRA3, GGCX, GINS3, GJB3, GLB1L, GLRX3, GNAI1, GOLGA2P5, GOLPH3, GOSR2, GOT2, GP2, GP9, GPAA1, GPN2, GPR107, GPT, GTF3C2, GTF3C4, GTF3C5, HIVEP3,
HMOX2, HOXA5, HOXB3, HPGD, HTR7P1, HYAL3, IDS, IFT56, IGFALS, IGKV1-5, IL24, INO80B, IRGC, ITGA10, IVD, KCNC2, KCTD17, KDM4A, KIAA0040, KIF1C, KIF5C, KLK13, KRT32, KRT76, LIG3,
LIN7B, LMO1, LOC81691, LPCAT3, LRCH4, LRP1, LSM5, MADD, MAF, MAFB, MAGEH1, MAPK13, MAPKAP1, MAPRE3, MARCHF7, MARCO, MARS1, MBNL3, MCM3, MCTS1, MECR, MED9, MEPCE, MGAT1, MKLN1,
MLEC, MRC2, MRM2, MRPS11, MRPS14, MRPS18A, MTF1, MTRR, MYF6, MYH1, MYH6, MYOC, NAA80, NANS, NDUFA8, NFATC1, NINJ2, NIPBL, NKIRAS2, NNT, NPTXR, NUFIP1, NUP160, NUP50, OBI1,
ONECUT2, ORAI3, P2RY2, PARP16, PARPBP, PEX5, PHF7, PIGV, PIK3CB, PKLR, PLEKHH3, PMS2P1, POLB, POLR2L, PPP1CB, PPP1R2, PPP4R2, PRKCH, PROC, PRSS22, PSMA5, PSMC3, PSMC3IP, PYCR3, RBFA,
RCE1, REXO4, RNF121, RNF126, RNF8, RPUSD2, RSF1, RTN2, RXYLT1, SCN1B, SEC22B, SEC24D, SERPINH1, SH3YL1, SHBG, SHCBP1, SIDT2, SKAP1, SLC12A4, SLC13A2, SLC35C1, SLC7A1, SLC8B1, SMAD6, SMARCC2,
SMG6, SNRNP35, SNX16, SNX7, SOCS3, SPEF1, SPIB, SPTBN2, SPTBN4, SRC, SSTR1, STK11, SUPT20H, SYNGR2, SYNJ2, TACC1, TBL2, TCEAL4, TENT4A, THAP10, THUMPD1, TIMM10, TIMM23, TMCO1, TMEM106B,
TMEM248, TNFRSF1A, TOP3A, TPI1, TPP1, TPRA1, TRAIP, TRIB3, TRIM66, TSC22D4, TTC33, TTK, TUBA3D, TXN2, UBA3, UBA7, UBE2D1, UROD, USP11, VWA7, WDR59, XYLB, ZBTB7C, ZNF16, ZNF574

Gene list: GPR114 knockdown 96h A549
